Organism: Homo sapiens
Source: Enrichr library LINCS L1000 Chem Pert
Set type: genes differentially expressed after treatment with a drug or compound
Resource: https://clue.io/

Up-regulated or higher (79):
- MIA2 (MIA SH3 domain ER export factor 2)
- PGGT1B (protein geranylgeranyltransferase type I subunit beta)
- ZNF10 (zinc finger protein 10)
- ENSA (endosulfine alpha)
- TBPL1 (TATA-box binding protein like 1)
- LOC145678
- DTNA (dystrobrevin alpha)
- ATP2A3 (ATPase sarcoplasmic/endoplasmic reticulum Ca2+ transporting 3)
- ARHGAP28 (Rho GTPase activating protein 28)
- NOX4 (NADPH oxidase 4)
- IPO9 (importin 9)
- ALDH9A1 (aldehyde dehydrogenase 9 family member A1)
- PLCE1 (phospholipase C epsilon 1)
- SERPINE1 (serpin family E member 1)
- FKBP14 (FKBP prolyl isomerase 14)
- PLPBP (pyridoxal phosphate binding protein)
- KCNK5 (potassium two pore domain channel subfamily K member 5)
- ASF1A (anti-silencing function 1A histone chaperone)
- ALDOA (aldolase, fructose-bisphosphate A)
- KDM5B (lysine demethylase 5B)
- SYNRG (synergin gamma)
- ACAA2 (acetyl-CoA acyltransferase 2)
- PTMA (prothymosin alpha)
- GAPDH (glyceraldehyde-3-phosphate dehydrogenase)
- HMOX1 (heme oxygenase 1)
- WASHC3 (WASH complex subunit 3)
- NRIP3 (nuclear receptor interacting protein 3)
- MACO1 (macoilin 1)
- MARS1 (methionyl-tRNA synthetase 1)
- BRD3OS (BRD3 opposite strand)
- CYP3A43 (cytochrome P450 family 3 subfamily A member 43)
- AASS (aminoadipate-semialdehyde synthase)
- KCNS3 (potassium voltage-gated channel modifier subfamily S member 3)
- CEP68 (centrosomal protein 68)
- OPRPN (opiorphin prepropeptide)
- IGHM (immunoglobulin heavy constant mu)
- NPR2 (natriuretic peptide receptor 2)
- GUF1 (GTP binding elongation factor GUF1)
- BNIP3 (BCL2 interacting protein 3)
- TBC1D1 (TBC1 domain family member 1)
- CLEC1B (C-type lectin domain family 1 member B)
- DVL1 (dishevelled segment polarity protein 1)
- PPP2R5C (protein phosphatase 2 regulatory subunit B'gamma)
- DDX31 (DEAD-box helicase 31)
- NPHS1 (NPHS1 adhesion molecule, nephrin)
- NRIP2 (nuclear receptor interacting protein 2)
- H2BC8 (H2B clustered histone 8)
- COPZ1 (coat protein complex I subunit zeta 1)
- LMX1B (LIM homeobox transcription factor 1 beta)
- PPP2R5B (protein phosphatase 2 regulatory subunit B'beta)
- DICER1 (dicer 1, ribonuclease III)
- SLC30A3 (solute carrier family 30 member 3)
- HLA-DRA (major histocompatibility complex, class II, DR alpha)
- SFI1 (SFI1 centrin binding protein)
- PPFIBP2 (PPFIB scaffold protein 2)
- FASTKD5 (FASTK mitochondrial RNA regulator 5)
- PATJ (PATJ crumbs cell polarity complex component)
- HAVCR1 (hepatitis A virus cellular receptor 1)
- CLEC2B (C-type lectin domain family 2 member B)
- IL13RA1 (interleukin 13 receptor subunit alpha 1)
- SERPINA6 (serpin family A member 6)
- URI1 (URI1 prefoldin like chaperone)
- JMJD7 (jumonji domain containing 7)
- POU3F2 (POU class 3 homeobox 2)
- EYA2 (EYA transcriptional coactivator and phosphatase 2)
- OGFRL1 (opioid growth factor receptor like 1)
- UBR7 (ubiquitin protein ligase E3 component n-recognin 7)
- ENPP1 (ectonucleotide pyrophosphatase/phosphodiesterase 1)
- CDC14B (cell division cycle 14B)
- KRT38 (keratin 38)
- CLIP1 (CAP-Gly domain containing linker protein 1)
- PDIA3 (protein disulfide isomerase family A member 3)
- PPIA (peptidylprolyl isomerase A)
- SULT1E1 (sulfotransferase family 1E member 1)
- CLOCK (clock circadian regulator)
- ITGBL1 (integrin subunit beta like 1)
- CLU (clusterin)
- IGHMBP2 (immunoglobulin mu DNA binding protein 2)
- DBI (diazepam binding inhibitor, acyl-CoA binding protein)

Down-regulated or lower (56):
XPO7, KDSR, BCAT1, CDH2, ZNF83, DHRS2, DPY19L2P2, APOC4, DSG2, FGA, TLE1, ZNF821, CIB2, DNAJC9, TOR1A, GGA1, HADHB, YJU2, CPNE6, FUBP1, GNAI2, CLEC4M, ARL4C, FH, HERC6,
SUZ12, CDK10, GPATCH8, EHMT1, CEBPE, H2AC11, CCL5, CES2, CYP1A1, GATA3, ASGR2, C6orf62, CAPRIN2, PSMC6, KAZALD1, EFNA4, BABAM2, CYBB, COL8A1, ZNF862, ZNF91, FAM120A, ECEL1, ABHD2, ANXA11,
CBFA2T2, SIRT5, FGFR2, IL1R1, DENR, H4C4

Gene set: CPC006 H1299 6H-rilmenidine hemifumarate-10.0
